Set: ULK1 knockdown 96h HA1E
Species: Homo sapiens
Database: Enrichr library L1000 Kinase and GPCR Perturbations
Set type: genes differentially expressed after knockdown, knockout, mutation or overexpression of the named gene
Resource: https://clue.io/

Up-regulated or higher (300):
AAK1 ACVR2A ADAM17 ADAP1 AGBL3 ALDH1L1 ALG13 ANKRD13C-DT ANKRD6 APOA1 ARFIP1 ARFIP2 ARHGAP32 ARHGAP6 ARHGEF12 ARHGEF26 ARMH3 ATAT1 ATG101 AVPR1A B3GNT4 BAG3 BCL2L10 BTRC C11orf58
C2CD3 CA5BP1 CACNA1S CACNA2D1 CALHM2 CAMTA2 CARF CBX8 CCNE2 CCNG2 CD300A CD52 CDC27 CDH8 CDH9 CEBPB CEBPD CEP76 CFAP46 CFD CLDN14 CMKLR2 CNKSR2 CNOT4 CNOT6
CNOT8 COL4A4 CRACDL CRELD1 CTSZ DCUN1D2 DDIT3 DDN DGCR6L DGKQ DLGAP4 DNAJA2 DNAJB9 DYRK1A DYRK1B EDEM3 EFR3A ELL EMC9 EMX1 ERC2-IT1 ERMAP ESR2 ETNPPL EXOC1
FAAP24 FAM204A FBXO4 FCGR1A FDXR FEZ2 FLJ20712 FMO5 FOXJ1 FSCN2 FTH1P5 GAD1 GAD2 GEMIN7 GLUD2 GNB5 GOLGA5 GOSR1 GPATCH2 GSK3B GUCY2F H2AC11 H2AC4 H3-4 HCG4
HEBP1 HLA-DRA HPS1 HPS6 HRAS HRH2 HRH4 HTR5A ICE1 IFI30 IKBKB IL1A INE1 IQCK ITIH3 KAT2B KATNIP KCNA10 KCNJ14 KCNJ4 KCNN1 KIAA0930 KIDINS220 KIF3B KIF5B
KLHDC10 KRT19P2 LAMTOR5 LCN1 LCOR LINC00115 LINC00328 LMAN1 LOC100130741 LOC100131510 LOC100134713 LOC100508797 LOC400084 LRRC47 LSR LYRM2 MAGEB1 MAGED1 MAGEF1 MAP3K20 MAPK4 MAS1 MB MBNL2 MDM2
METTL4 MIA2 MOBP MRM3 MST1 MTOR MTUS2 MUC6 MYBPC2 MYO15A MZF1 N4BP2L1 NBR2 NEMP1 NEUROD6 NEUROG3 NIPBL NOX3 OBP2A OR1F2P OR3A2 OSBP PARN PCDHA2 PCNP
PDE1C PDPK1 PHKG1 PHLPP1 PHYHIP PI4K2A PIK3R2 PLA2R1 PLEK PLEKHH3 PLP2 POU4F3 PPFIA2 PPIAL4A PPM1A PRB3 PSG7 PSMD11 PTEN PTGFR PTPN1 PTPN6 PTPRF R3HCC1L RAB17
RAD21L1 RAD54B RBM15B RBM17 RGS14 RHOT1 RIMS2 RNASEL RNF6 RPL13 RPL23A RPL27 RPL28 RPL30 RPL8 RPS24 RPS3A RPS6 RXFP3 SCN10A SCPEP1 SCYL3 SERGEF SERPINF2 SH2B3
SHTN1 SIVA1 SLC1A2 SLC25A44 SLC2A9 SLC35E1 SLC4A1 SLC6A1 SLC7A2 SMAD5 SMCO4 SMG1 SMG5 SMIM7 SNN SOAT2 SOD2 SPINT3 SQSTM1 SRCAP SSX5 STAP2 STAR STATH STRN
SUGP1 SUPT6H SUPT7L SYT17 TBC1D15 TCAP TCFL5 TDRD1 TF THAP9 TLR3 TMEM143 TMEM74B TNNT3 TOGARAM1 TP53I11 TPT1 TRADD TRDN TRIM26 TRMU TRPC7 TRPV5 TTYH1 TUBB1
TXNL4B TYMP UBA6 UBE2L3 UBXN1 UPK3B VENTX VPS53 WIPI2 WRN ZBTB40 ZFAND3 ZFC3H1 ZFP37 ZFR ZFTA ZNF189 ZNF205-AS1 ZNF318 ZNF354A ZNF391 ZNF45 ZNF467 ZNF701 ZNF778

Down-regulated or lower (300):
AAAS, AASDHPPT, ACAP1, ACHE, ACO2, ACR, ACTA2, ACVR1B, ADAM18, ADAM2, ADAM20, ADAMTS6, ADAMTSL3, AGPAT2, ALK, ANKRD2, AP4E1, ARC, ARHGAP1, ARMC8, ASCL3, ASF1A, ATF7, ATG10, ATG16L1,
ATP5F1D, ATP5PB, B4GALNT1, BHLHE41, BMP6, BPHL, C1orf35, C6orf47, CAMKMT, CAND2, CAPZB, CARD10, CASR, CBY1, CCDC134, CCDC144A, CD247, CDC25A, CDK13, CDK2AP1, CDKN2A, CELA2A, CENPO, CETN1, CHAF1B,
CHRNA2, CHRNE, CHST10, CHST8, CHTOP, CKAP5, CLDN16, CLN6, CMA1, CMTR1, CORO7, CPLX2, CRCP, CRTAM, CRYGC, CSNK1G3, CT55, CTRB2, CTSW, DCAF8, DDX17, DDX31, DENND6B, DHDDS, DICER1,
DKFZP434C153, DKKL1, DNAH2, DNM1, DNM2, DPP3, DTYMK, DUT, DVL1, EEF1AKMT2, EFCAB6, ELAVL2, ELP6, EMID1, EPPIN, ERGIC3, EXD3, EXTL3, EYA3, FAM149B1, FANCI, FEN1, FGB, FGF21, FGF3,
FSCN3, FSTL1, FUT5, FXN, GGTLC2, GINS3, GLCE, GNAO1, GNL3LP1, GPLD1, GPN2, GPX5, GRIN2C, GSTT4, GTPBP1, HAND2-AS1, HAP1, HDGF, HERC3, HMGB1, HS3ST3B1, HSD17B3, HTR1F, IGHA1, IGHG1,
IGHMBP2, IHH, IKZF4, IL21R, IL36RN, IRF4, ITGA9, ITPA, KCNMA1, KDM4D, KIR2DL1, KIR2DL2, KIR2DL4, KIR2DL5A, KIR2DS1, KIR3DL1, KLF15, KNL1, KRT37, KRTAP2-4, LCAT, LFNG, LHX5, LIMK1, LINC00312,
LOC100506469, LOC100506571, LRP10, LRRC23, LRRN2, LTA, LTC4S, LZTS1, LZTS3, MAB21L1, MAP1A, MATN1, MCF2L2, MCM5, ME3, METTL16, MGAT5, MINAR1, MRM1, MS4A5, MTMR8, MTNR1B, MYH13, NCAPH2, NCLN,
NCR1, NEDD9, NIN, NKIRAS2, NKTR, NME1, NPC1L1, NRIP2, NSD1, NT5M, NTM, NUBPL, NUDT7, NUP42, NUP88, NXPH3, NXT1, OGG1, OLAH, OPRL1, OR10H3, OR1D2, OR5I1, PAFAH1B3, PARP1,
PAXIP1, PCDHA5, PCDHB13, PCF11, PDE3A, PEMT, PGAM2, PHACTR4, PHTF1, PIM2, PIWIL2, PLK3, PMEPA1, PMFBP1, PMS1, POLDIP3, POLG, POLR1HASP, POLR3F, POU4F2, POU5F1B, PPARD, PPARG, PPP2R1A, PPT1,
PPT2, PRDM5, PREB, PRKACG, PSD4, PSG11, PSMB10, PTGES2, PTTG3P, RAD51D, RBBP9, RBMS2, RDH8, REM1, RGSL1, RHBG, RNF38, RPN1, RRH, RUSF1, SAYSD1, SCLY, SEMA4G, SETD2, SH2D3C,
SH3BP4, SKAP1, SLC11A2, SLC12A8, SLC2A11, SLC33A1, SLC49A3, SLC5A4, SLC5A5, SLC67A2, SLC8A1, SLC9A5, SMC1A, SMYD5, SP4, STAMBPL1, STRADA, SYDE1, TARBP2, TCF7L1, TEDAR, THRB, THSD4, THTPA, THY1,
TIMM10B, TM2D1, TMEM222, TMPRSS2, TNP1, TOP1, TPI1, TRAPPC4, TRGV5, TRIM17, TRPM3, TTC38, TYMS, UBE4A, USP49, VAX2, VPS4A, VRK2, WDR62, XCR1, YJU2, ZMAT4, ZNF142, ZNF24, ZNF747
